Gene list: RXRB knockdown 96h A549
Species: Homo sapiens
Database: Enrichr library L1000 Kinase and GPCR Perturbations
Set type: genes differentially expressed after knockdown, knockout, mutation or overexpression of the named gene
Resource: https://clue.io/

Up-regulated or higher (300):
ADAM18, ADAMTS2, AFF4, ALOX12, ALPK1, AOC2, AOC4P, AP1G1, APOLD1, ATP4B, ATP8B3, ATRX, AVP, AVPR1A, BABAM1, BAG4, BAIAP2L2, BBS7, BCAP29, BCAP31, BCL2L11, BCLAF1, BMAL1, BMP8B, BTBD7,
BTK, BTRC, CA3, CABP2, CACNG1, CCDC33, CCNB1, CCNK, CCR2, CD8B, CDX4, CEP290, CHD7, CHEK1, CHODL, CIDEC, CMA1, CNR1, CNTN2, COL9A2, CPA2, CRACDL, CROCCP3, CRYBA1, CRYBB2,
CSDE1, CYLD, CYTH4, DCLRE1B, DENND6B, DGCR6L, DHODH, DNAH17, DNAJC17, DSC3, DUOX2, DYM, DYNLT1, DYRK2, ECI1, EDA, ENDOU, ENY2, EPS15L1, EVI5, F2RL2, FAABTP, FAM215A, FBXO22, FBXW4P1,
FCGR2B, FOXD3, FOXE3, GADD45A, GALR2, GARNL3, GHRH, GNAT1, GNPTAB, GOLGA6A, GPALPP1, GPATCH4, GPATCH8, GPR6, GPR68, GPR88, GPSM3, GRID2, GZMM, HES2, HHEX, HNRNPR, HRH4, HS3ST3B1, IDI2-AS1,
IKZF1, IL33, IL9R, INTS8, IQCE, ITGAL, ITGB1BP2, JMJD6, JPH2, KCNA2, KCNIP2, KCNN3, KCTD12, KHDC1L, KIAA1661, KIR2DL3, KIR3DL1, KIR3DS1, KLF8, KRTAP1-3, KRTAP2-4, KRTAP9-9, L3MBTL1, LAMA2, LAMB4,
LARP7, LMNA, LOC100127886, LOC100287387, LOC100287590, LOC400084, LPP, LRAT, LRRC19, LRRC3, LTB, LTF, MB, MBTD1, MECOM, MECP2, MEG3, MGC2889, MITF, MLL4, MLLT10, MLNR, MORC3, MROH9, MRPL41,
MSH4, MST1L, MTF1, MTIF2, MTRF1L, MUSK, MYB, MYCL, MYOM1, NABP1, NAG18, NANOG, NDUFA9, NOL3, NOP14-AS1, NOX3, NPBWR2, NPRL3, NRAP, NSD3, NTHL1, NUDT7, OGA, OR12D2, OSBPL11,
PACC1, PCDHA10, PDCD1LG2, PDE6H, PDLIM3, PGRMC2, PI4K2A, PLA2G2E, PLEKHG3, PLN, POLD2, PPIP5K1, PPY2P, PRKAG2, PRLR, PRR34, PSTPIP2, PTGIS, PTTG2, QPCTL, RAB40AL, RAD52, RANBP2, RAP1GAP, RAPGEF3,
RAPSN, RAVER2, RBFA, RBMY2FP, RECK, RGS11, RGS17, RGS19, RHD, RIPK2, RNF216, RPL13P5, RPL3L, RPL5, RPS2P45, RXFP3, SAMSN1, SARS2, SCNN1G, SCRIB, SEPTIN4, SERTAD3, SH3PXD2A, SHH, SIKE1,
SIRT7, SLA, SLC13A2, SLC23A2, SLC25A28, SLC4A5, SLC52A1, SLC66A3, SLC6A2, SMG1, SOS2, SP100, SPAG11A, SPTB, SSUH2, STK10, STK38, STRN, SYCE1L, SYT12, TAAR5, TACR3, TAPT1, TAS2R10, TAS2R13,
TAS2R14, TAS2R4, TAS2R7, TBC1D29P, TBX2, TICAM1, TMEM144, TMEM238L, TNP2, TNR, TOMM40, TPSAB1, TRPC6, TTC23, TTLL5, UBR5, UCP3, UQCRB, USH2A, USP34, UTY, VAMP5, VCPIP1, VENTXP1, VPS13D,
VPS8, VWA7, WDR25, WNK1, WNT2B, WNT3, WRNIP1, ZBED4, ZBTB7A, ZC3H7B, ZFP69B, ZFR2, ZMAT5, ZNF197, ZNF211, ZNF224, ZNF343, ZNF41, ZNF440, ZNF471, ZNF696, ZNF81, ZNF814, ZNF816, ZNF839

Down-regulated or lower (300):
RPSA, C11ORF48, DPF3, SYDE1, SIM1, GATA2, PPEF1, PRKN, AQP2, RABGGTA, NTSR1, CDADC1, IDH1, FAM174B, POFUT1, PRSS3, TRMO, RPS24, NECAB3, PEX10, PACRG, SOSTDC1, TGDS, IL22, STAG2,
PHOX2B, MKRN3, RPS3A, LFNG, ATG13, PCSK6, SNAPC2, UNC13B, HTR6, H2BC11, DNM1L, BAP1, TPGS2, SPTLC1, RPS29, CRYBB2P1, ARHGEF4, DMTN, PTPN6, RPL30, KLHL21, EDC3, AGFG2, PIGQ, RPS4X,
RER1, CLDN11, MAGEC2, ABCC8, ALKBH1, ACTN4, UTP20, CEND1, TIMM22, NOL6, PGK2, PTPN9, H2BC6, DNPEP, PART1, CACNB3, BORCS6, CRYGC, PACSIN2, CHRNA6, PRKAA2, ACAD10, PIGC, DHPS, EHMT2,
RPL24, MAGI1, COL19A1, FGF16, COL13A1, HGC6.3, KCNK7, CFAP70, ABCA11P, CYLC1, PPIB, STOML2, DRC4, SYNGR4, NIF3L1, ANAPC5, NCAPD3, CALM2, LOC100507630, NUP107, SMPD1, NDEL1, PSPC1, MTNR1B, TPT1,
HDAC7, NUCLEOLIN, LOC100129648, TAOK2, ZWINT, SLC38A2, ENTPD6, ABHD6, CILK1, EEF1G, RPS12, RPS3, FAM149B1, DOCK10, TNFRSF21, EXOSC2, POMT1, RTL8A, CCDC28B, C1QBP, ARID4B, MNX1, SPCS1, AURKC, ABCB11,
RPS20, ZFP37, SHCBP1L, KCNC2, IL17RC, FUZ, ANTXR1, IGHG1, ITFG1, PRSS1, RPL9, PCLAF, INPPL1, COLGALT2, NRIP3, MRPS18A, FAM106A, HAAO, TREX1, AMBRA1, GPR31, HABP4, RPL37, DYRK1B, EXTL1,
PROCR, EMP1, RPL23, C11orf24, EEF1A1, NPAS1, POLR3C, ARL8B, PNMA2, AKAP4, ACAA1, WDR12, RPS13, RAB1B, ULBP2, THOP1, ESYT1, SLC35C1, PHF7, H2BC14, NKRF, RNF208, CFTR, AK2, CCIN,
DTYMK, SYN1, ATG10, CPSF4, ORC2, CDHR5, B3GNT4, IRGC, ZSWIM1, RAD54L2, GSTT4, RPS27, OCRL, LILRA6, TRIB2, NFRKB, IQSEC1, SPG7, RSPH14, SPEF1, PGRMC1, PRORP, LZTS1, SLC19A1, CFL1,
ATP6V0A2, SMAD6, POU6F1, MMP14, CPAP, CLCNKB, RPAP1, DBNDD1, OPRM1, CROT, SEPTIN8, OBSCN, TKT, CRTC1, PLPPR2, PSMC3, ZNF385D, UBTD1, TOR1A, RNF121, TM9SF4, RPL21, ALLC, MAPK14, LOC80054,
RPLP1, ASF1B, DENND4C, DGKQ, TSC22D4, NAA80, RPL7A, RPL23A, OR12D3, GPT, YBX2, PFKL, MYO19, MADCAM1, NR2C1, APOBEC1, PSMD1, MBD3, CAPN10, MELTF, SPHK2, ATP1B1, CTDP1, KCNC3, PRSS23,
DLEU1, KAT8, TSPAN9, RPS18, ALG3, ST3GAL6, SMG5, VN1R1, EFNA1, TIMM8A, ARAP1, FNDC8, RANBP6, ACTR5, RPL27, MPL, MGAT2, SLC22A11, H2AP, TRPM8, ITGA10, NUSAP1, MAP4K2, TRIM3, OR3A2,
PRKAB1, ETV1, FOXM1, HNRNPUL2, VCX2, NCLN, HTR5A, CYP4A22, GMPR2, NSL1, CLP1, ARNT, PSMB5, UTRN, PLCB2, NOP10, SERPINA4, MX2, IMPG2, MED27, MAP3K10, RPS10, MS4A5, LDHB, TUBA4A
